isocorydine-6843
Homo sapiens, Harmonizome dataset CMAP Signatures of Differentially Expressed Genes for Small Molecules

Set type: small molecule perturbation
Association: gene-small molecule associations by differential expression of gene following small molecule perturbation
Measurement: gene expression by microarray

Increased expression (98):
- AAK1 (AP2 associated kinase 1)
- AJAP1 (adherens junctions associated protein 1)
- AKR1B10 (aldo-keto reductase family 1 member B10)
- ALOX5 (arachidonate 5-lipoxygenase)
- AP4S1 (adaptor related protein complex 4 subunit sigma 1)
- APOE (apolipoprotein E)
- APOL6 (apolipoprotein L6)
- ARHGEF1 (Rho guanine nucleotide exchange factor 1)
- ARHGEF10 (Rho guanine nucleotide exchange factor 10)
- ARMCX4 (armadillo repeat containing X-linked 4)
- ASPN (asporin)
- BAZ2A (bromodomain adjacent to zinc finger domain 2A)
- CACNA1I (calcium voltage-gated channel subunit alpha1 I)
- CACNB4 (calcium voltage-gated channel auxiliary subunit beta 4)
- CCDC88A (coiled-coil and HOOK domain protein 88A)
- CCL27 (C-C motif chemokine ligand 27)
- CD8A (CD8 subunit alpha)
- CHD5 (chromodomain helicase DNA binding protein 5)
- CLCN7 (Cl-/H+ antiporter 7)
- CLSTN2 (calsyntenin 2)
- CNGB3 (cyclic nucleotide gated channel subunit beta 3)
- CPS1 (carbamoyl-phosphate synthase 1)
- CR1 (complement C3b/C4b receptor 1 (Knops blood group))
- CXCL8 (C-X-C motif chemokine ligand 8)
- CYP1A1 (cytochrome P450 family 1 subfamily A member 1)
- DCAF4 (DDB1 and CUL4 associated factor 4)
- DDX60 (DExD/H-box helicase 60)
- DICER1 (dicer 1, ribonuclease III)
- DNAJB12 (DnaJ heat shock protein family (Hsp40) member B12)
- DNMT3A (DNA methyltransferase 3 alpha)
- EHBP1L1 (EH domain binding protein 1 like 1)
- ERG28 (ergosterol biosynthesis 28 homolog)
- ESRRA (estrogen related receptor alpha)
- FGF18 (fibroblast growth factor 18)
- FUT3 (fucosyltransferase 3 (Lewis blood group))
- GRIN1 (glutamate ionotropic receptor NMDA type subunit 1)
- GRIN2A (glutamate ionotropic receptor NMDA type subunit 2A)
- GRIP2 (glutamate receptor interacting protein 2)
- GRM1 (glutamate metabotropic receptor 1)
- HCRTR2 (hypocretin receptor 2)
- HFE (homeostatic iron regulator)
- HLA-DOA (major histocompatibility complex, class II, DO alpha)
- HTR4 (5-hydroxytryptamine receptor 4)
- IFI6 (interferon alpha inducible protein 6)
- IFIT1 (interferon induced protein with tetratricopeptide repeats 1)
- IGFBP3 (insulin like growth factor binding protein 3)
- ITPK1 (inositol-tetrakisphosphate 1-kinase)
- IVL (involucrin)
- LINC03124 (long independently transcribed non-coding RNA 3124)
- LLPH (LLP homolog, long-term synaptic facilitation factor)
- LPAR1 (lysophosphatidic acid receptor 1)
- LPCAT4 (lysophosphatidylcholine acyltransferase 4)
- MAPRE3 (microtubule associated protein RP/EB family member 3)
- MED16 (mediator complex subunit 16)
- MINDY2 (MINDY lysine 48 deubiquitinase 2)
- MIR9-1HG (MIR9-1 host gene)
- MOB3B (MOB kinase activator 3B)
- MYL10 (myosin light chain 10)
- MYL4 (myosin light chain 4)
- MYO9B (myosin IXB)
- NFIB (nuclear factor I B)
- NLRX1 (NLR family member X1)
- NOD2 (nucleotide binding oligomerization domain containing 2)
- NT5M (5',3'-nucleotidase, mitochondrial)
- NUPR1 (nuclear protein 1, transcriptional regulator)
- OAS1 (2'-5'-oligoadenylate synthetase 1)
- PAK4 (p21 (RAC1) activated kinase 4)
- PALMD (palmdelphin)
- PHLDA1 (pleckstrin homology like domain family A member 1)
- PICK1 (protein interacting with PRKCA 1)
- PLEK (pleckstrin)
- PLK3 (polo like kinase 3)
- PLSCR1 (phospholipid scramblase 1)
- POU3F4 (POU class 3 homeobox 4)
- PPARD (peroxisome proliferator activated receptor delta)
- PRKCA (protein kinase C alpha)
- PRKG2 (protein kinase cGMP-dependent 2)
- PVT1 (Pvt1 oncogene)
- RAB3B (RAB3B, member RAS oncogene family)
- RABGAP1L (RAB GTPase activating protein 1 like)
- RANBP1 (RAN binding protein 1)
- RPS6KA6 (ribosomal protein S6 kinase A6)
- RYR1 (ryanodine receptor 1)
- SEMA6A (semaphorin 6A)
- SIPA1 (signal-induced proliferation-associated 1)
- SLCO1A2 (solute carrier organic anion transporter family member 1A2)
- SRC (SRC proto-oncogene, non-receptor tyrosine kinase)
- SYNGR1 (synaptogyrin 1)
- TAOK2 (TAO kinase 2)
- TCP11L1 (t-complex 11 like 1)
- TPSG1 (tryptase gamma 1)
- TSC2 (TSC complex subunit 2)
- TUBB2B (tubulin beta 2B class IIb)
- UGT8 (UDP glycosyltransferase 8)
- ZCCHC24 (zinc finger CCHC-type containing 24)
- ZNF532 (zinc finger protein 532)
- ZNF589 (zinc finger protein 589)
- ZNF639 (zinc finger protein 639)

Decreased expression (98):
- A1CF (APOBEC1 complementation factor)
- ALPK1 (alpha kinase 1)
- ANKRD40 (ankyrin repeat domain 40)
- APOD (apolipoprotein D)
- B9D2 (B9 domain containing 2)
- BBC3 (BCL2 binding component 3)
- BCL2L2 (BCL2 like 2)
- BEX4 (brain expressed X-linked 4)
- C19orf73 (chromosome 19 open reading frame 73)
- C1orf105 (chromosome 1 open reading frame 105)
- CAMK1D (calcium/calmodulin dependent protein kinase ID)
- CENPO (centromere protein O)
- CHKB (choline kinase beta)
- CLIP4 (CAP-Gly domain containing linker protein family member 4)
- CORT (cortistatin)
- CSF1R (colony stimulating factor 1 receptor)
- CXADR (CXADR cell adhesion molecule)
- CYP17A1 (cytochrome P450 family 17 subfamily A member 1)
- DEAF1 (DEAF1 transcription factor)
- DNAJA4 (DnaJ heat shock protein family (Hsp40) member A4)
- DNAL4 (dynein axonemal light chain 4)
- EGFL7 (EGF like domain multiple 7)
- ERN1 (endoplasmic reticulum to nucleus signaling 1)
- EXD3 (exonuclease 3'-5' domain containing 3)
- F2R (coagulation factor II thrombin receptor)
- FOXN2 (forkhead box N2)
- FRK (fyn related Src family tyrosine kinase)
- GAMT (guanidinoacetate N-methyltransferase)
- GCNT1 (glucosaminyl (N-acetyl) transferase 1)
- GNE (glucosamine (UDP-N-acetyl)-2-epimerase/N-acetylmannosamine kinase)
- GNL3LP1 (G protein nucleolar 3 like pseudogene 1)
- GPX2 (glutathione peroxidase 2)
- H2AC14 (H2A clustered histone 14)
- HDAC11 (histone deacetylase 11)
- HYI (hydroxypyruvate isomerase (putative))
- KPTN (kaptin, actin binding protein)
- LHX6 (LIM homeobox 6)
- LOC730101 (uncharacterized LOC730101)
- LRCH3 (leucine rich repeats and calponin homology domain containing 3)
- LRRC61 (leucine rich repeat containing 61)
- MAGI1 (membrane associated guanylate kinase, WW and PDZ domain containing 1)
- MAP1S (microtubule associated protein 1S)
- MAST3 (microtubule associated serine/threonine kinase 3)
- MATCAP2 (microtubule associated tyrosine carboxypeptidase 2)
- MED24 (mediator complex subunit 24)
- METTL16 (methyltransferase 16, RNA N6-adenosine)
- MICOS10P1 (MICOS10 pseudogene 1)
- MPP3 (MAGUK p55 scaffold protein 3)
- MTHFS (methenyltetrahydrofolate synthetase)
- MXD3 (MAX dimerization protein 3)
- NCAM2 (neural cell adhesion molecule 2)
- NDE1 (nudE neurodevelopment protein 1)
- NEAT1 (nuclear paraspeckle assembly transcript 1)
- NOC2L (NOC2 like nucleolar associated transcriptional repressor)
- NPL (N-acetylneuraminate pyruvate lyase)
- NRSN2 (neurensin 2)
- NUP62CL (nucleoporin 62 C-terminal like)
- OTUB2 (OTU deubiquitinase, ubiquitin aldehyde binding 2)
- PECR (peroxisomal trans-2-enoyl-CoA reductase)
- PEX26 (peroxisomal biogenesis factor 26)
- PIGQ (phosphatidylinositol glycan anchor biosynthesis class Q)
- PLD2 (phospholipase D2)
- PLEKHO2 (pleckstrin homology domain containing O2)
- POM121 (POM121 transmembrane nucleoporin)
- POMT2 (protein O-mannosyltransferase 2)
- PPFIA3 (PPFI scaffold protein A3)
- PPP1R3C (protein phosphatase 1 regulatory subunit 3C)
- PRF1 (perforin 1)
- PRODH (proline dehydrogenase 1)
- PROS1 (protein S)
- RAB3A (RAB3A, member RAS oncogene family)
- RFTN1 (raftlin, lipid raft linker 1)
- RHOBTB2 (Rho related BTB domain containing 2)
- ROM1 (retinal outer segment membrane protein 1)
- RPAP2 (RNA polymerase II associated protein 2)
- RPL13P5 (ribosomal protein L13 pseudogene 5)
- S100A9 (S100 calcium binding protein A9)
- SAYSD1 (SAYSVFN motif domain containing 1)
- SCRN3 (secernin 3)
- SLC22A4 (solute carrier family 22 member 4)
- SLC26A2 (solute carrier family 26 member 2)
- SLC7A2 (solute carrier family 7 member 2)
- SLC9A5 (solute carrier family 9 member A5)
- SMCO4 (single-pass membrane protein with coiled-coil domains 4)
- SMIM14 (small integral membrane protein 14)
- STK16 (serine/threonine kinase 16)
- STRA6 (signaling receptor and transporter of retinol STRA6)
- TAF4B (TATA-box binding protein associated factor 4b)
- TAOK1 (TAO kinase 1)
- TENT5C (terminal nucleotidyltransferase 5C)
- TRAIP (TRAF interacting protein)
- TRAPPC14 (trafficking protein particle complex subunit 14)
- TTBK2 (tau tubulin kinase 2)
- VASH2 (vasohibin 2)
- WRN (WRN RecQ like helicase)
- ZNF34 (zinc finger protein 34)
- ZNF365 (zinc finger protein 365)
- ZSCAN26 (zinc finger and SCAN domain containing 26)
